Organism: Homo sapiens
Source: CM4AI KOLF21J CRISPRi Gene Perturbation Atlas, Harmonizome

Up-regulated genes (244):
AANAT, ADAM23, ADGRD1, AJM1, AKAP13, ANKRD37, ANXA8, AP1G1, AQP1, ARL14EPL, ASB12, ASIC4, ASXL2, BATF2, BCL2L15, BHLHE40, BHMT2, BNIP5, C11orf91, C17orf113, C1QTNF2, C20orf204, C9, C9orf152, CALR3,
CAPN10, CATSPER3, CATSPERT, CATSPERZ, CBY2, CCDC184, CD226, CD244, CELF2, CFAP47, CHCT1, CIMAP1D, CIST1, CMTM2, CMTM5, COL19A1, CPB1, CPZ, CRYGN, CSMD2, CSNK2A2IP, CST11, CTR9, CX3CL1, CYP4A22,
CYS1, DAND5, DAZAP2, DEFB1, DEGS2, DGAT2L6, DIO3, DLGAP3, DMBT1, DMP1, DMRT1, DNAJC5G, DOK2, EEIG2, EGFLAM, ENTPD5, ERMN, ETV3L, FAM193A, FAM199X, FAM221B, FAM240C, FAM81B, FBXO39, FCER1A,
FCER2, FIZ1, FNDC8, GALNT15, GALNT8, GARIN6, GBP3, GIPR, GNG8, GNRH2, GPR21, GPR52, GPR85, GREP1, GRM6, GSC, GSTT4, GUCY1A1, H2AC19, H3-5, H3C13, HEATR9, HUS1B, IDI2, IFIT1B,
IGF2R, IGFL3, IHO1, IL2RA, ITK, JAK2, JAML, KASH5, KCNA2, KCNA6, KLF1, KLHL33, KLK14, LARGE1, LCT, LEP, LGALS12, LGALS7B, LHX2, LMOD2, LRCH2, LRRC8A, LRRN4, MAB21L1, MARCOL,
MATR3, MB, MLN, MOBP, MOV10L1, MRPL42, MRTFA, MSANTD1, MTA2, MTPAP, MYF5, NAP1L3, NCMAP, NKTR, NLRP6, NOTCH1, NOTCH4, NPPB, NTRK2, NUPR1, NUTM2F, OR2T8, OR4D9, OTOF, PADI1,
PCDHB10, PDF, PGBD4, PIH1D2, PLCZ1, PLEK2, PLEKHA2, PLIN1, POSTN, PPP1R14C, PRDM6, PRKAR2B, PRPF4, PRR3, PRSS36, PRSS38, PSG4, PTPRQ, PYY, RASAL3, RBKS, REELD1, RGPD5, RRAD, RSPH10B,
RUFY4, RXFP2, S100B, S100G, SAG, SAMD9L, SCAND1, SCARA5, SCGB1A1, SCN1B, SCN3A, SDCCAG8, SDR16C5, SERPINA11, SERPINE3, SGCA, SIN3A, SKIL, SKOR2, SLC10A1, SLC12A3, SLC1A7, SLC22A11, SLC25A34, SLC5A8,
SMPD1, SNRNP35, SOHLH1, SPHK1, SPMIP9, STRIT1, SULT6B1, TACR2, TAS2R50, TBC1D24, TBX21, TDRD6, TFEC, TGM2, TIMD4, TMEM151A, TMEM233, TMEM255A, TMPRSS6, TNIP3, TOMT, TP53, TPPP3, TRIM55, TTC5,
ULBP1, UPK3B, UROS, UVRAG, VAV1, VIT, VSIG2, VTN, VWC2L, WFDC1, ZNF365, ZNF541, ZNF672, ZNF679, ZNF729, ZNF8, ZNF831, ZPBP, ZSCAN2

Silenced gene: CNTRL
